Organism: Homo sapiens
Source: Enrichr library Sciplex Drug Perturbation Signatures 2025
Set type: genes differentially expressed after treatment with a drug or compound
Resource: https://jaspar.elixir.no/

Up-regulated or higher (499):
ABCA7, ABCC1, ACTN4, ACVR1, ADAM10, ADARB1, ADGRB3, ADGRE5, AEBP2, AGAP1, AGO2, AHCYL2, AHNAK, AK3, AKAP1, AKAP12, ALDH1A2, ANAPC7, ANK3, ANKRD10, ANKRD23, ANKRD27, ANO10, AP3D1, ARFIP1,
ARHGAP11B, ARHGAP18, ARHGAP35, ARHGAP6, ARHGEF11, ARID3A, ARIH1, ARL5A, ASAH1, ASCC1, ASCC3, ASH2L, ATAD2, ATG5, ATG7, ATP8A2, B3GAT3, BAZ1B, BAZ2B, BCL2L13, BICRAL, BLTP2, BMP2K, BNIP3L, BTBD9,
BUD23, CAAP1, CALB1, CALN1, CAMKMT, CAPZA1, CAPZB, CARD11, CASP9, CASS4, CASTOR2, CBFA2T3, CCAR1, CCDC12, CCDC91, CCSER2, CCT8, CD63, CDC37, CDK17, CDK5RAP1, CFAP161, CHAF1A, CHD1, CHD4,
CHD7, CHFR, CHML, CIZ1, CKAP5, CLASP2, CLEC16A, CLIC4, CLIP1, CLSPN, CLYBL, CMC2, CMIP, CNKSR3, CNOT1, CNTN5, COMMD1, COX5B, COX7C, CPED1, CPPED1, CREB5, CRPPA, CSDE1, CSNK1D,
CTCF, CTNNAL1, CYTH1, DAZAP1, DCHS2, DDX54, DDX56, DDX6, DENND1B, DHDDS, DHRS3, DIAPH1, DLG5, DPYS, DTL, DYM, DYNLRB1, EDC3, EHD1, EHMT1, EIF2AK1, EIF3H, EIF4G3, EIF4H, ELP4,
EML2, ENO1, ENSA, EPB41, EPC2, EPS15, ERCC1, ESRRB, ESYT2, EZR, FAM120B, FAM178B, FAM222B, FBXL18, FBXO11, FBXO28, FDFT1, FHOD1, FLNC, FLOT2, FLVCR1, FOXK1, FRMD8, FRS2, GABRE,
GABRG3, GATA1, GDNF, GFOD1, GGA1, GNB1, GNPDA1, GOLGA3, GON4L, GPATCH8, GPC5, GRB2, GRIN2D, GRK3, GSE1, H2BC15, H3-3B, H3C12, H4C8, HBE1, HBG1, HDAC1, HDLBP, HELZ, HEPH,
HIBADH, HIP1, HMBOX1, HMGCS1, HMMR, HNRNPA2B1, HNRNPL, HOMER2, HSP90AB1, HSP90B1, HSPA5, HSPD1, HSPG2, HSPH1, IARS1, ICE2, IGF2BP2, ILRUN, IMMP1L, INPP5B, INSIG1, INTS7, IPO9, IWS1, JADE1,
JAK2, KCNQ5, KDM2A, KIF13B, KIF18B, KLHDC10, KMT2E, KNL1, KPNA2, KPNB1, KTN1, LAMP2, LAPTM4B, LARP1B, LBR, LDLR, LEPROTL1, LIMA1, LMNB1, LNPEP, LPGAT1, LRCH3, LRIF1, LRRFIP1, MACF1,
MAN1A1, MAP1B, MAP2K1, MAP3K14, MAP3K2, MAP3K5, MAP4K3, MAP4K5, MAPKAP1, MAST2, MBOAT2, MCM10, MCPH1, MCU, MED13L, MED15, MGA, MGME1, MICU1, MKI67, MMS22L, MND1, MPP2, MRE11, MRPS35,
MSI2, MTCH2, MTCL1, MTRFR, MUSK, MYO18B, MYO1D, NAPG, NAV1, NBAS, NCALD, NCAPD2, NCAPG2, NCOA6, NCOR2, NDRG1, NEBL, NEMF, NFATC2, NFATC2IP, NFE2L2, NFIA, NHLRC2, NIBAN2, NLK,
NOL8, NOL9, NPM1, NSMCE2, NSUN6, NUCB1, NUCKS1, NUP153, NUP205, NUP210, NUP214, ODR4, OGA, P2RX1, P4HA1, PABPC1, PACSIN2, PARD3B, PARD6B, PBRM1, PCGF6, PCNT, PEAK1, PHF14, PHF19,
PHIP, PHYKPL, PI4KA, PIAS1, PIBF1, PICALM, PIEZO1, PIGL, PIK3CB, PKN2, PLAGL1, PLEKHA2, PLEKHM2, PLIN2, PLIN3, PNKD, POC1B, POLA1, POLH, POLK, PPHLN1, PPM1F, PPP1R9B, PPP2R5C, PPP2R5E,
PRAME, PRDX5, PRELID2, PRKAR2A, PRKCB, PRKRIP1, PRKX, PRR12, PRRC2B, PSMD1, PTP4A2, PTPN11, PTPN12, PTPRB, PUM1, PUS7, QPRT, QSER1, RAB10, RAB6A, RABEP2, RAD18, RAD54L, RAP1B, RB1CC1,
RBBP7, RBFOX2, RBM15, RCC1, REEP3, RESF1, REV1, RFWD3, RHOBTB3, RHOH, RIOK3, ROBO2, RPF2, RPL4, RPLP1, RPRD1A, RPS2, RPS6KC1, RRBP1, RSRP1, SAMD4A, SAPCD2, SASH1, SCFD2, SELENOI,
SEMA4B, SERBP1, SETD3, SIPA1L3, SKA2, SLC1A5, SLC22A23, SLC25A37, SLC38A10, SLC38A6, SLC39A10, SLC39A11, SLC39A7, SLC6A8, SLTM, SMARCA4, SMARCC1, SMG1, SMIM44, SMIM8, SMURF1, SNRNP200, SNX6, SNX9, SPATS2,
SQLE, SRPK1, SRPK2, SRRM1, SRRM2, SRSF10, SRSF4, SSH2, ST3GAL3, ST6GAL1, STAT3, STEAP1B, STK24, STRBP, STT3B, SUGP2, SUPT16H, TANGO2, TASOR2, TBC1D5, TBCA, TBXAS1, TCF12, TCF20, TCF25,
TCF3, TDRD3, TET1, TFPI, TFR2, TGFB1, TGFBR3, THRB, TLE5, TLN1, TMCO1, TMEM116, TMEM126B, TMEM158, TMEM161B, TMEM165, TMEM44, TMEM87A, TMOD1, TNFAIP8, TNRC18, TOMM20, TPR, TRA2A, TRA2B,
TRAF3, TRAPPC9, TRIM33, TRIM37, TRPC1, TTC28, TUBB, TUSC3, U2SURP, UBE2E1, UBE2K, UBE2Q2, UBL4A, UBR5, UGGT1, UPF2, UQCC2, UQCRC1, URM1, USP20, USP32, USP48, VAPA, VIM, VIRMA,
VPS29, VWDE, WARS1, WDR4, WDR43, WDR82, WNK1, WSB1, XPO1, YJU2B, ZBTB35, ZCCHC7, ZEB2, ZFYVE9, ZHX3, ZKSCAN1, ZNF33B, ZNF397, ZNF562, ZNF638, ZNF721, ZNF736, ZNF83, ZSWIM6

Down-regulated or lower (500):
AAK1 ABCC5 ABL1 ABL2 ACACA ACSL4 ACSM3 ACTR2 ADAMTS3 ADAR ADIPOR2 AFF1 AFTPH AGO3 AGPAT3 AGPAT4 AK1 AK8 ALDH1A1 AMBRA1 ANKIB1 ANKRD11 ANKRD28 ANO6 ANXA2
AP3B1 APRT ARG2 ARID1A ARID1B ARK2N ARL15 ASPM ASXL2 ATG4C ATOSA ATP5F1E ATP6V0A1 ATP6V1E1 ATP9B ATXN7L1 B4GALT5 BABAM2 BCR BLVRB BMPR2 BOD1L1 BPTF BRAF BRF1
BRIP1 BSG BTBD1 BZW2 CAPNS1 CBX5 CCDC18 CCDC57 CCDC88A CCNI CCT4 CD164 CD55 CDC16 CDC27 CDC42BPA CDC42SE2 CDCP1 CDIN1 CDK12 CDK8 CDKAL1 CELF1 CENPE CENPK
CEP350 CEP85L CERS6 CFH CFLAR CHCHD6 CHST11 CNOT4 COASY COPA COPB2 CORO2A CPEB1 CPSF6 CRKL CSE1L CSNK2A2 DCAF10 DEGS1 DENND4C DENND5A DHCR24 DHX15 DHX57 DHX9
DIS3L2 DMTF1 DNA2 DNAJC1 DNMT1 DOCK8 DSG2 DSTYK DYNC1I2 ECHDC1 ECPAS EFR3A EFTUD2 EIF2AK2 EIF2AK4 EIF4B EIF5B ELF2 ENPP3 ENTR1 EPRS1 ERCC8 ERP44 ESF1 EVL
EXOC4 EXOSC6 EYA3 EZH2 FAM13A FAM13B FARS2 FASTKD1 FBXL13 FBXL20 FBXO17 FBXW11 FHIT FKBP3 FKBP5 FLNA FOXK2 FRRS1 FUBP3 GAB2 GAPDH GART GATAD2B GBE1 GCLM
GGA3 GLUL GMPR GNAQ GOLGA1 GPCPD1 GRB10 GRID1 GSPT1 GSR HAUS6 HBG2 HBZ HDAC4 HDAC8 HECTD1 HERC1 HIPK3 HM13 HMGB1 HNRNPC HNRNPF HSDL2 HSPB1 IGBP1
IMMP2L INO80 INTS3 IP6K1 IPO5 ITGB1 ITGB1BP1 JMJD1C KANSL1 KAT2B KATNBL1 KATNIP KCMF1 KDM5A KDM5B KHSRP KIAA1328 KLF1 KMT2A KRT19 LARP4B LDHA LDHB LGALS1 LIAS
LIMS1 LIN28B LMAN2 LMBR1 LNX1 LPCAT3 LRBA LRCH1 LRPPRC LRRC61 LRRC8B LSM12 LYN MACC1 MACROD1 MADD MAML2 MAN2A1 MAP4K4 MAPK6 MARCHF6 MARCHF7 MARF1 MBNL1 MBNL2
MDH2 MECP2 MED13 MED14 MEIS2 MICAL3 MITF MKNK2 MKRN1 MLEC MLXIP MPZL1 MRPL12 MRPS27 MSN MTF2 MTG2 MYB NACA NCAM2 NCOA3 NDFIP1 NFATC3 NGLY1 NIBAN1
NIPBL NLRP1 NOL4L NONO NR2C1 NR2F2 NRDC NSMAF NUMB NUP107 NUP35 NUP62CL OCIAD1 OGT ORC5 OSBPL8 PARK7 PCM1 PCMT1 PDLIM5 PDZD8 PEX14 PEX26 PFKFB3 PFKFB4
PGRMC2 PHACTR2 PHACTR4 PHC3 PHF20 PHGDH PHTF2 PIKFYVE PITRM1 PKIB PLD3 PLIN4 PLOD1 PNISR POLE2 POLR2A POLR3A POM121C PPIB PPIP5K2 PPP1R21 PPP1R8 PPP2CB PPP2R2A PPP4R3A
PPP6R2 PPP6R3 PPTC7 PRKCA PRKCSH PRKDC PROC PROS1 PRR16 PSMA1 PSMA3 PSMD5 PTCD3 PTGES2 PTPN4 PTPN7 PTPRA R3HDM2 RAB27A RAB2A RAB7A RABGAP1L RAD17 RAN RANBP9
RARS1 RB1 RBBP6 RBM20 RBM33 RCOR1 RELN REPS1 RERE REV3L RFX7 RHBDD2 RICTOR RIPOR3 RNASE3 RNFT2 RNGTT RPL11 RPL13A RPL18A RPL37 RPL38 RPL7L1 RPLP0 RPLP2
RPS12 RPS29 RPS5 RPS6KA3 RPTOR RUSC2 SAMD4B SAMSN1 SATB2 SBF2 SCAF11 SCAF8 SCAP SCMH1 SCN9A SCYL2 SEC13 SEC24D SEH1L SELENOF SEPTIN11 SFPQ SFXN1 SH2B3 SIK2
SINHCAF SKIC3 SLC10A7 SLC25A21 SLC2A1 SLC2A3 SLC30A6 SLC38A1 SLC6A6 SLC7A11 SLCO1A2 SLK SLMAP SMAD3 SMC1A SMG6 SMYD3 SND1 SNX14 SOS1 SOX6 SPIDR SPPL3 SRFBP1 SRP72
SSBP3 SSR1 ST7L STAU2 STK11 STRN3 STT3A STXBP5 SUCLG2 SUPT3H SUZ12 SYNCRIP SYNGAP1 SZRD1 TAB2 TAC4 TAOK1 TAOK3 TASP1 TBC1D22A TBC1D32 TBL1XR1 TCAIM TESK2 TFRC
TIAM2 TIMP1 TMEM120B TMEM131 TMEM161A TMEM181 TMEM248 TNIK TNRC6B TOP2B TPM3 TPX2 TRAPPC10 TRIM27 TRIM28 TRIP11 TTC17 TTC27 TTC7B TXNIP TXNRD1 TYW1 UBA52 UBAP2 UBAP2L
UBE2D3 UBE2E3 UBE2H UBE2R2 UBE4A UBP1 UBR2 UCHL5 UCK2 UIMC1 UNC13B UQCC5 USO1 USP14 USP15 USP25 USP3 USP33 USP47 UTP18 UVRAG VARS1 VASP VKORC1L1 VMP1
VOPP1 VPS13B VPS35 WDR44 WDR7 WWC2 XPO4 XRCC6 YAF2 YARS1 YES1 YWHAE YWHAG ZFC3H1 ZFR ZFX ZNF106 ZNF33A ZNF445 ZNF496 ZNF577 ZNF644 ZNF789 ZYG11A ZZZ3

Gene set: K562 ZILEUTON 10UM 24H
